Organism: Mus musculus
Source: LncRNA2Target, expression changes after lncRNA knockdown or overexpression

Genes that go up (9):
Dnm3os, Saa3, Cxcl5, Ccn5, Bcl2l15, Wnt10a, Cp, Cited1, Lgr5

Genes that go down (44):
- Triml1 (tripartite motif family-like 1)
- Mybl2 (Myb proto-oncogene like 2)
- Dars2 (aspartyl-tRNA synthetase 2 (mitochondrial))
- Apobec2 (apolipoprotein B mRNA editing enzyme, catalytic polypeptide 2)
- Wdr31 (WD repeat domain 31)
- Plk5 (polo like kinase 5)
- Dppa4 (developmental pluripotency associated 4)
- Dtx1 (deltex 1, E3 ubiquitin ligase)
- Mfng (MFNG O-fucosylpeptide 3-beta-N-acetylglucosaminyltransferase)
- Gtsf1l (gametocyte specific factor 1-like)
- Itpk1 (inositol 1,3,4-triphosphate 5/6 kinase)
- Slc39a4 (solute carrier family 39 (zinc transporter), member 4)
- Gls2 (glutaminase 2 (liver, mitochondrial))
- Amhr2 (anti-Mullerian hormone type 2 receptor)
- Pgbd5 (piggyBac transposable element derived 5)
- Rasip1 (Ras interacting protein 1)
- Pold2 (polymerase (DNA directed), delta 2, regulatory subunit)
- Map4k1 (mitogen-activated protein kinase kinase kinase kinase 1)
- Fam25a (family with sequence similarity 25, member A)
- Mylpf (myosin light chain, phosphorylatable, fast skeletal muscle)
- Mkrn1 (makorin, ring finger protein, 1)
- Pipox (pipecolic acid oxidase)
- Crmp1 (collapsin response mediator protein 1)
- Ddx43 (DEAD box helicase 43)
- Ccdc40 (coiled-coil domain containing 40)
- Zfp819 (zinc finger protein 819)
- Casz1 (castor zinc finger 1)
- Nphs1 (nephrosis 1, nephrin)
- Ooep (oocyte expressed protein)
- B4galnt4 (beta-1,4-N-acetyl-galactosaminyl transferase 4)
- Slc5a11 (solute carrier family 5 (sodium/glucose cotransporter), member 11)
- Pla2g10 (phospholipase A2, group X)
- Actn3 (actinin alpha 3)
- Dppa5a (developmental pluripotency associated 5A)
- Acss1 (acyl-CoA synthetase short-chain family member 1)
- Qprt (quinolinate phosphoribosyltransferase)
- Trap1a (tumor rejection antigen P1A)
- Gdf3 (growth differentiation factor 3)
- Fam110d (family with sequence similarity 110, member D)
- Acsbg3 (acyl-CoA synthetase bubblegum family member 3)
- Robo4 (roundabout guidance receptor 4)
- Crybg2 (crystallin beta-gamma domain containing 2)
- Zbtb32 (zinc finger and BTB domain containing 32)
- Etv2 (ets variant 2)

Experiment: linc1626 experiment 176
